Gene set: HIV - Human immunodeficiency virus infection C0019693 human GSE6740 sample 419
Species: Homo sapiens
Database: Enrichr library Disease Perturbations from GEO
Study: GSE6740
Set type: genes differentially expressed in disease samples or models against controls
Resource: http://www.ncbi.nlm.nih.gov/geo/

Up-regulated or higher (340):
IL10RA, GMFG, LTB, RPL11, HMGB1, HSP90AA1, UQCR10, CLNS1A, TMEM123, CSTB, KLRK1, HLA-F-AS1, MAT2B, ATP1B3, CD3D, RIPOR2, DDX24, CD52, RPL30, STOM, AKIRIN1, CORO1A, LRRN3, MX1, HNRNPH1,
EMP3, SPG11, FYN, ENC1, SRP9, GLRX, DUSP5, PRKACB, ATP5F1E, MYL6, C11orf58, MYL12B, HLA-DRB5, EIF2S3, SNRPD3, EIF3G, LOC100510581, H1-10, HNRNPK, CNBP, RAB27A, TMEM258, TNFAIP8, ALOX5AP, PSME1,
EIF3CL, PTP4A2, SYNE2, RGCC, ADAR, DEK, GBP2, GBP1, ANXA6, CAPNS1, TBCA, HLA-E, RAC2, PSMA4, GSTK1, PDIA3, GPR183, USP10, OAZ1, SNRPB2, TCF7, TMBIM6, PSMA6, CBX3, ALDOA,
XPO1, STAT1, RPS25, ITM2B, GZMA, YY1AP1, REXO2, ARID5B, BIN1, PRKCB, IL7R, DDX60, WDR82, HBA1, OPTN, MT1H, SIK1, ITGAL, DEFA3, ACTB, PSMB10, FOLR1, LDHB, GIMAP4, LBH,
HSPA8, TUBA1C, TRGC2, IGLV1-44, PTPRCAP, MYL12A, HMGB2, GLYR1, UQCR11, BUD23, GNAI2, LY75, RPS2, ARPC2, GOLGA7, GIMAP6, U2AF1, ARL6IP5, GZMH, IFI44L, C6orf62, ATP5ME, PPDPF, TRAJ17, ITGB7,
FAS, RPLP1, GZMM, ADGRE5, OSBPL8, PLAC8, ICAM2, ANXA11, TUBA1A, SP110, ADD3, IFI6, ZNF721, GAPDH, DUSP2, NEK7, CASP1, KLRG1, GPR171, NDUFA1, GATA3, ERH, KLF6, DNAJB1, LRRFIP1,
HLA-J, ACTG1, ZNF146, RPLP0P6, LCK, NECAP2, TOMM7, H2AZ1, DARS1, PDCD10, HERC6, SETP4, CFL1, GZMK, ITM2A, DAD1, DNAJA1, IRF7, RPL7A, CLDND1, GABARAP, CD69, TRIM22, MYH9, H2AC19,
PLSCR3, PTPN4, GATAD2A, TMSB10, PTGER2, PLAAT4, MBNL1, DDX21, TRMT5, TNIP1, YWHAB, PSMB9, NACA4P, BTN3A3, IFITM1, CLEC2B, ACTR3, HNRNPA2B1, RHOB, GTF3A, MKNK2, COTL1, BST2, TMEM59, CRIP1,
COX6C, CYBA, SERTAD3, MT1E, BTN3A2, CD81, FDFT1, XAF1, RPS18, MCL1, NUCLEOLIN, PGAP6, HCLS1, CUTA, GNG5, SCP2, FOSB, HBB, TRAT1, CLIC1, LPAR6, IFI44, HLA-DPB1, CHCHD2, RSRP1,
ARPC5, PPIA, RESF1, ISCU, PVRIG, FAM13A, DBI, NUTF2, OSTF1, HLA-DRB1, CARD8, PPP1R15A, PIK3R1, COX7B, ZNF217, CDC42, IQGAP1, PSMC5, PPP2R5C, BCAP31, MYO1F, ZNF638, RAP1B, TAP1, TMSB4X,
UBB, KCNA3, PSMA7, PARK7, PTMA, ANXA1, IRF9, TRBC1, NKG7, RCBTB2, RPS27L, ATP6V0E1, TES, EZR, PRR11, RPS24, EEF1A1P9, TBCC, CALM1, ATP5MF, PPP1R11, MT1HL1, SAT1, CDC42SE1, RAN,
SH2D1A, MT2A, KLF2, ACTR2, IFI16, DUSP1, TXNIP, TARP, ISG20, CCL5, TIPARP, LPXN, PRDX1, AATF, RASGRP1, HLA-B, SPOCK2, PSME2, SRP14, SSR4, ISG15, COMMD8, FOS, RPN2, RPL39,
ARPC1B, MT1X, RPS29, MAPK6, ZNF160, SH3BP5, PIEZO1, NDUFS5, SET, ITGA4, PSMB3, H3-3B, RAD21, UGP2, CAPN2, H1-2, CD53, ZBTB38, S100A4, ARPC3, UFC1, HMGN4, ARL6IP1, PTPRC, B2M,
S100A6, IL32, LOC728825, TAF15, TRAC, PPIB, SRGN, PSMC1, RFTN1, TRADD, CAPZA1, JUND, PFN1, WIPF1, CD160

Down-regulated or lower (260):
PRMT1, RPS19, H2AC6, RPS8, SEMA4D, FBL, NFIL3, PRKAR2B, EIF3D, ZFP36L2, PPA1, RPS14P3, BEX3, SRSF6, CYTIP, COX7A2, PABPC3, ATP5F1A, HK1, PI4KAP1, SLC25A6, VPS51, JOSD1, RPS3, ATP6V1G1,
ZFP36, CRTC3, AMIGO2, RPL24, YBX1, RBMX, KCMF1, CXCR4, BCL11B, RPL35, RHOG, HLA-DRA, FTL, NDUFB1, PTPRO, RPL8, DDX47, MXRA7, RHOA, PDE4B, CDK2AP1, PGRMC1, RPL10A, UBA52, EMC7,
SF3A1, GADD45A, SINHCAF, NOMO2, UQCRFS1, ST13, RPL18, TMEM243, EEF1B2, IMPDH2, NBPF14, YPEL5, SNRPA, IL2RB, NOSIP, GYPC, IER2, CSF2RB, PKD1P1, FTH1P5, RPS20, PTP4A1, EEF1G, HLA-DPA1, RHOH,
RPL37, H3C10, NPIPA1, SPON2, CCR7, TXNL1, HLA-C, PTDSS1, RACK1, LEPROTL1, RPS27, MYO15B, MMD, RPS5, PPT1, DYNLT1, RPL18AP3, MEST, TERF2IP, GNLY, HSD17B12, RPS17, COX8A, HECA, RPS27A,
HYOU1, LDHA, RPSA, CD7, CD48, PRKCH, RPL34, CST3, UCP2, ZNF207, CD8B, SLC38A2, BTG2, RPL21, SAMSN1, NME1-NME2, TRDV3, GPX1, LTA4H, RSL24D1, TAGLN2, EEF1D, ATP5MC3, FXYD5, S100A10,
CA2, MOAP1, KLF11, PSMG2, PFDN5, SARAF, GSTM2, RPS11, CLC, TOB1, CDKN1A, CHMP1B, RPS16, RPL41, NGRN, RPS4Y1, NXT1, TRIM28, SNRK, RPL5, RUNX3, SH3BGRL3, PIK3IP1, RPS14, ZNF91,
HOPX, LITAF, RPL23A, HIGD2A, GADD45B, CDK17, SERP1, CD3E, ATF4, RPS7, BHLHE40, RNF138, NFKBIA, CD8A, STK17B, HLA-G, RPS15, S1PR1, C11orf21, EIF4H, MPP1, CIRBP, NR4A2, CCNG1, RPL27,
MIR1244-3, NSA2, CCNL1, RBM38, TGFB1, EIF3L, MTCH1, NRGN, HSP90AB1, SNRPF, TSC22D1, GNG11, RPL36A, ZNF331, PSAP, STRAP, CPA3, FCER1A, UBC, LTBP3, SLC2A14, SEC61B, SCAF8, GSTM1, IRS2,
IER5, CLK2, JTB, NONO, HNRNPA1P10, UXT, TMEM204, RPL4, PHB2, EIF3H, BTG1, PF4V1, GZMB, RPL15, SNRPB, EEF2, LYPD3, SMAD7, RPS13, PNRC1, HSPA5, H3P6, H4C3, CDKN1B, PPP2CA,
RPS9, B3GNT2, TUBB1, NRIP1, SRSF3, CD44, TGFBR2, RPL3, APEX1, KLRB1, F13A1, SLC25A3, CTSA, SNN, HIF1A, RPS23, PF4, MRPS30, PCMTD2, VIM, EIF1, POLR1D, RPL13AP6, HLA-A, RGS2,
FAU, NELL2, SLC2A3, CTSW, EIF3F, CCND3, EIF1B, LAPTM5, HLA-F, VDAC2
